Gene list: FES
Species: Homo sapiens
Database: Harmonizome dataset LINCS L1000 CMAP CRISPR Knockout Consensus Signatures
Description: FES proto-oncogene, tyrosine kinase. This gene encodes the human cellular counterpart of a feline sarcoma retrovirus protein with transforming capabilities. The gene product has tyrosine-specific protein kinase activity and that activity is required for maintenance of cellular transformation. Its chromosomal location has linked it to a specific translocation event identified in patients with acute promyelocytic leukemia but it is also involved in normal hematopoiesis as well as growth factor and cytokine receptor signaling. Alternative splicing results in multiple variants encoding different isoforms.[provided by RefSeq, Jan 2009] (NCBI Entrez Gene Database, 2242)
Link: https://ncbi.nlm.nih.gov/gene/2242
Set type: gene perturbation
Association: gene-gene associations by differential expression of gene A following perturbation of gene B
Measurement: gene expression by L1000 assay

Increased expression (250):
HSPA1A IFI27 DLK1 EIF5A PELI1 KLF6 SH3TC1 RGS5 BEX4 LSM5 SPRED2 CD1E AREG PROM1 ISG15 NPY SCGB2A1 BAMBI ETFB CA2 MVP IFI6 H1-0 OXA1L CXCL10
NR1H2 CDH1 OXTR MX1 VNN1 CHRNA3 SMURF2 ADM TIMM9 TAGLN2 CD1B GAL PBX3 ZMYM2 NEFM DNAJB1 PEG10 DNTT F2RL1 PPP1R15A ASRGL1 HSPB1 PSAP ATF3 EGR3
CDKN1A DMTF1 SERPINB9 H2AC25 SERPINA1 IL6R RGCC IFIT3 PEG3 IGF2BP3 WARS1 HLA-B PHLDA2 COCH DNAJC15 KLHL24 ARMCX1 EFNA1 SELL UBE2S GSTP1 S100A10 TMEM131L RRAS2 FOLR1
MEG3 RGS4 BEX3 PDGFA MOAP1 RSL1D1 SLC25A6 NUDT4 FXR1 TAC1 SLC67A1 RTN2 HAL ARMCX2 NCOA3 EPCAM MYH10 LGALS3BP MRPL23 MDK TFPI2 TNIP1 NPIPB3 MBOAT7 CRABP1
RFTN1 ATF4 DDR2 THBS2 TEX10 GULP1 IKBKE NAP1L1 TUBB2A MKNK2 GBP2 GAB2 ARMCX3 CYB561 CCNB1IP1 OAS1 LCP1 GAS7 RAP1GAP2 IRF1 TESC ERAP2 TCTA MAP4K4 IER5
MTUS1 JUNB PRMT1 AKAP8L EIF3F STMN2 SGK1 CD99 CD55 FN1 PON3 R3HDM4 SNCA SMCO4 GPX7 RALA GALNT6 MPHOSPH8 VCAN CLDN7 FABP5 SERHL2 MELK SLC7A7 CD36
LMO2 KLF4 STAT1 EEF1A2 KLF10 RAB11FIP1 XIC BST2 BAD RPL36 PNMA8A IRS2 ACAA1 FLT3 SHC1 GPX3 CTDSPL RUNDC3B GREB1 IFI44L ZNF83 IRF7 MME SIRT3 MCL1
HSPH1 IGBP1 BSG IER3 HTATIP2 DSG2 SELENOW ZFP36L2 ADGRE1 OGDHL CHAC1 SFRP1 RNF7 FMO5 EGR2 ID3 UCHL1 WEE1 FKBP2 TNFRSF10B ATP8A1 TUBB2B MFAP2 SPRY4 PLLP
FGF9 PRMT5 LETMD1 TSC22D2 HAND2-AS1 MYBPC1 PIN1 SAP30BP MSRB2 QPRT CD81 KLK5 IL17RB E2F2 IVNS1ABP NOP53 TLE4 NID1 DDT MYL6B RHOC REEP1 CTSD GADD45A UBE2L6
ST14 CEBPG SLC18A1 RABGAP1L ECM1 CYB5R2 AZIN1 SP100 AKIRIN1 FAM174B MGLL NEU1 RFC2 EXT1 FXYD2 PPP1R16B FRY ATP2B1 RPP38 MIA C14orf132 TTC17 EDN1 SWAP70 SARS1

Decreased expression (249):
S100A8, S100P, TXNDC9, PCNA, S100A9, CEACAM6, OLFM4, KRT13, S100A2, NR2F1, CPA3, SERPINE2, TCN1, GPRC5A, CD320, LCN2, SUB1, CFD, SLPI, TMEM45A, LTF, FGFR3, PMP22, SRGN, TPSAB1,
AKR1C3, DEFA4, CSTA, UAP1, AQP3, GRIA2, MNAT1, ADARB1, CST7, FBLN1, LEPR, PCOLCE2, TBC1D9, LIMCH1, SPRR3, PI3, LTBP1, CCL4, MDFIC, TYMS, PHACTR2, LYZ, CEACAM5, CLC, CXCL1,
WNT5A, SERPINB3, VBP1, PIR, ADORA2B, KRT15, TNC, SERPINB4, IGFBP5, MS4A6A, LGR5, APMAP, KRT6A, PLA2G4A, EPHA3, MCM6, NELL2, KLRB1, PLN, COL6A1, CXCL6, DHCR24, PDE4D, XCL1, BHLHE41,
GPM6B, NAT1, KIF20A, TMEM131, UPK1B, TNFSF13B, TMEM106C, TGFA, MS4A3, CCL2, FRZB, NDNF, TENT4A, COL6A3, SLC24A3, S100A12, ELP1, PBX1, C1GALT1C1, CENPU, MTRR, ALDH3A2, FOXD1, ACD, UST,
CADPS2, GALNT1, SETBP1, CSF2RB, FCER1G, F13A1, SLC1A3, TRPS1, ID4, PAPSS1, NUSAP1, ELANE, MTCL1, RAB23, DUT, CFH, ALOX5, TSPAN13, MAD2L1, TYROBP, PRF1, CCN2, LY6D, AGR2, PPM1H,
FNDC3B, EIF4G1, CEACAM8, HS2ST1, TGM2, SPRR1B, ZNF423, POLE2, STK39, CCL13, VCAM1, RRM2, TRIM16, PPL, SLC6A8, DLGAP5, TRIP13, CPB1, PGAM1, ST6GAL1, GZMA, FERMT1, ROBO1, TVP23B, MFAP4,
NACC2, RPA3, SERPINB5, PLTP, ENO2, SATB2, CRNKL1, SLC38A1, MYL1, H2AZ2, PANK2, FCER1A, NCF4, DAB2, CCNE2, FCGR2B, RHCG, GALNT7, STK26, AKR1C1, ADIRF, TBC1D31, CTSW, FCGR3B, CAND1,
COL1A2, BTBD3, CAMP, CHKB, TNS3, PLPP3, DEFA5, IRF2, SRC, MGAM, PDZRN3, POPDC3, EPN2, REV1, LEPROTL1, NEDD4, SLCO1B3, CSGALNACT1, MYBL1, PKM, RHOB, SVIL, OSMR, PCSK6, C1QB,
PSCA, SNAI2, MANSC1, CYTL1, SLC39A8, PPP1R3C, MPO, SORD, NDC80, KIF23, PTCH1, DEK, VOPP1, TNFAIP8, PLBD1, RXYLT1, TOX3, AZU1, KRT17, ICMT, JAG1, MMP7, NMB, RAB32, ITGB3BP,
HOXB2, DUOX2, CLCA4, PRRX1, CRKL, ZMIZ2, PTGES, PLCB1, PRTN3, MMP10, HHEX, CD38, SOX9, CELSR1, NQO1, CLU, SLCO4A1, EGLN3, FZD6, GFAP, SCARA3, GZMB, BPI, ADAMDEC1
